Organism: Homo sapiens
Source: Harmonizome dataset CM4AI KOLF21J CRISPRi Gene Perturbation Atlas
Set type: gene perturbation
Association: gene-gene perturbation associations by differential expression of gene A following perturbation of gene B
Measurement: gene expression by RNA-seq

Increased expression (494):
ZNF17, TANGO2, NEK10, NUDT6, UBL4A, RBBP9, C2orf42, OMG, GPRC5C, ACAA1, CHODL, TMT1B, ZKSCAN3, KCNQ1, ACTR8, RGS2, THEM4, TMEM53, TPRG1L, FOS, SMN1, H3C12, MAPK12, GPR141, RNF128,
GNAZ, MXD1, DIPK1B, ATF3, SLC51A, MAPK8IP1, RPRM, COQ10A, RUMY4, CD163L1, ZNF461, FAM110C, NPIPB6, PPOX, FOXI3, MAP1A, ZNF268, ZNF484, MORC4, SDCBP2, GCNT1, GALNTL6, ZSCAN18, CPEB2, DUSP10,
PSTK, SMTN, MIIP, ANKRD44, KLK1, PPIF, PIGO, RFX5, SIRT7, GSDMD, RHEBL1, QPCT, AHSP, SLC25A3, GPS1, COMMD3, CORO1A, NEURL2, GMPPB, CCDC85B, EPHX4, PAX7, ARHGAP33, TAL2, SOX6,
PEX19, HIP1R, LILRB3, EDEM3, AP1M1, COLGALT2, KBTBD6, CDKN2B, IGSF23, FBXO4, SPAG1, BEGAIN, ATG4A, UNC5CL, SULT6B1, MID1IP1, DIO1, ZNF154, MANEAL, SPHK1, ATP2A1, PNLDC1, DCHS2, DSCAM, ALX3,
FAM181B, LDB3, LUZP2, REM2, PAN2, GPR108, PHEX, C16orf86, CACNB1, TSC22D3, BRINP2, HAUS5, FBLN7, TMEM126A, C19orf38, MFSD6, NLRP10, POM121L2, SUOX, TTLL8, KCNE5, RGPD8, ETNK2, LCN15, TPM2,
SPINT3, FAM3B, RHOBTB2, FAM124B, SPDYE18, PRRG4, NPHP1, CD44, DEDD2, ASIC4, TMEM115, CRLF2, SNX22, FOXA2, PCOLCE, PITPNM2, DUSP18, SPSB2, IZUMO2, CFAP52, IL1RAPL1, HYI, TMEM233, SUMO2, LEF1,
GPR137, PLCB2, MGLL, ARHGEF33, GTF2E1, LECT2, CCDC122, BCDIN3D, SMIM10L2A, LMF1, NPNT, PRSS16, ENY2, CDK3, MUL1, ZNF578, MORF4L2, IL5, ZNF777, SAMD10, DNAJC4, KIF5B, ISM1, EPS8L1, NANOS1,
DHX58, JUNB, SEMA6C, ADCK5, ARMCX5-GPRASP2, JAG1, C4orf46, RPS4X, ERN1, TTC23L, SLC25A6, KLRD1, PPFIA2, ATXN7L2, FOXA3, GFRA3, TTC21A, AJUBA, USP20, FA2H, ELF3, SLFN13, HRH3, TMPRSS11E, FLT3,
ATP6V1G2, SRSF7, TSSK6, ADCYAP1R1, CD4, TEX261, ATP4A, ASB15, FGF22, ZNF747, PDE6B, RBM11, CFAP74, TMEM170B, CLVS1, DCLRE1A, IGSF6, PDZRN4, P2RX1, CMKLR2, TEKT3, SEC14L6, SEC14L5, AEBP1, ZDHHC22,
MROH7, SIAH2, LRRK1, ITGB4, H2AC4, H2AC11, H3C11, ZNF841, MDGA2, TTC13, FBXO43, FBXO48, THNSL2, TMBIM1, WDR47, EMX1, ZNF547, DNAI3, FAM163A, C3orf18, PABPC4L, BTNL9, PHYHIP, ITGA4, POLR3B,
DRD4, FIBIN, TNFRSF25, CENPVL3, PRAF2, SRA1, TP53I13, CFAP161, XAB2, GRK5, NLRP14, SLC7A6, HLA-G, RIN1, GLIPR2, ABLIM2, ADGRL4, MAGEL2, KLHL15, PAQR9, ZNF213, SPATA18, UPK1B, PGCKA1, PLA2G7,
PCSK9, CNRIP1, DRC10, WHR1, BHMT, BCL3, WDR13, SMIM47, C10orf143, H2BC26, MARS2, SNORC, CFAP73, HTR1D, LRRC9, PLD1, SMIM13, SCRIB, IBSP, ZNG1C, CHMP6, AIF1, C3orf62, CALY, RIBC1,
FLRT2, CD27, CRIPTO3, LSMEM2, PURA, INPP5K, C6orf47, ZC3HAV1L, KCNK17, CAMK2N2, LTB4R, SGTB, ARL4D, NLRP2, ACAP3, ZNF319, GEMIN7, C4orf33, GALNT16, RTN4RL1, RADX, TK2, CCDC160, AGBL4, GOLGA6L7,
ZFP37, LOXL3, RCAN1, HIGD1B, GRM1, PRSS21, OLFML2B, CNDP1, VEGFC, IGFLR1, CENPT, RPS6KA4, CCR10, CACNG6, R3HCC1, NRGN, SLFN5, IRX4, APOA1, OTOA, IFI27, ETFDH, RNF144B, HHIPL1, MAMDC4,
TRMT2A, NCR3LG1, IL13RA1, PHOSPHO1, TTYH2, CYP46A1, NBPF9, NBPF8, STN1, TMCC2, GAL3ST4, OTC, TNN, AP4B1, TUBA8, FHIP2B, TMEM271, DNAJB13, ATP6V0A4, FAAP24, TAF5, ZNF212, BICRA, RGN, ATOSA,
TPK1, ARMCX6, PNMT, MGAT2, SEPTIN5, ABHD4, C4orf51, CELA2B, PMEPA1, API5, MRPL20, RIMOC1, RPS18, PSMD7, TRAPPC9, EBPL, OSTC, SUCLG1, TMEM60, SNTB2, NAV3, SLC12A6, HINT1, LTAP1, ZCCHC17,
HEMK2, SAPCD2, SLC48A1, DHFR2, ZNF836, HMGB2, MED8, RPGRIP1, SERHL2, ANG, PLXNA1, C5orf63, SLC2A11, RCSD1, ZNF296, ZNF823, ZNF540, CDADC1, CDC42EP2, CDC42EP5, USP19, RNASEH2A, HACL2, GLTP, PVR,
CCDC181, CNTNAP3B, PLCB3, DUS3L, ATP12A, LZTS3, RILP, UNC13D, RBM43, CILP2, PPM1N, PEMT, MALL, SPCS1, CHID1, MIMS1, ZNF506, CFAP20DC, UBA2, GID8, LMCD1, SASS6, RCN1, TMEM39A, NOP2,
SLC27A3, EFNA4, PLPPR5, TSPYL1, GPX7, UBE2L6, RANBP1, LARP6, EBP, HMGN3, SGO1, SNX3, TMEM106C, APOE, BRD3, RPL26, TTN, HSPD1, UQCR10, CIAPIN1, NR2C1, RPL18, TUBA1A, RPL28, RNFT2,
PKP2, TUBA1B, PDHX, PSMD3, LSM6, TSC1, CPVL, ZNF684, GPX4, FXYD7, SRPK1, DNAJC8, MRPL54, SNRPB, RCN2, LYRM1, PSMA4, MRPS10, COPRS

Decreased expression (267):
FOXB1, SRGAP2, GPR135, SRGAP2B, SLC23A2, CAMSAP1, RINT1, ZNF236, LTBP3, PMPCA, CNIH2, GNS, EVC, MAPK8IP3, ERBIN, ZNF525, REX1BD, TCP11L1, IFNGR1, WWTR1, GLIS2, QSER1, ELK3, COX18, SENP8,
KIF17, HAS2, ARPIN, REL, LRP12, SMAGP, NPAS3, CDKN1B, AKAP8L, AP4M1, INPP5D, FHIT, EPAS1, POLK, RNF220, ADAMTS13, ABCA3, NRXN2, MYO1F, BAMBI, EML5, MCM9, TACR3, SYCE1L, EXPH5,
NEXMIF, GPSM1, TAF1C, TMEM43, SEMA4G, ITPRID2, GRK2, KIRREL1, RMC1, CLBA1, TOM1, ZNF23, PRKCG, CNTNAP2, PRSS48, ZBTB6, ASNSD1, TPRN, RETSAT, PIGQ, TMA7, TRANK1, LRFN4, MAP2K5-DT, CLIP3,
MIB1, TRMT9B, ARMCX4, FANCA, SPRED3, DHRS13, WDR17, SV2A, RFX2, UVSSA, BRD7, LAD1, TMEM132A, NAIF1, SUFU, CBLL1, GFM1, NEK2, ZNF334, TFAP4, ZNF423, KIAA0753, PRR5L, CAMKK1, RMDN2,
DYNC1I1, SCFD1, ANKDD1B, AADAT, NFS1, C2orf68, MRC2, EPN2, SLC18B1, ATG4B, NCOA2, HLA-DOA, POLN, IFT140, CPNE2, PPP1R15B, LIN28B, SMAP2, EPPK1, CDC50B, DMAC2L, ABCA1, TRNP1, RHBDF2, ARHGAP17,
CCDC136, FASN, TMEM161A, MSRB2, DDX46, MSI2, NDUFS4, ADD3, CCNYL1, SYN3, RNF44, CCDC57, CACNA1B, TAF3, PHF6, NUP88, C15orf61, IFT38, DCAF5, MTSS2, ANKRD18B, DOT1L, FRMD3, ZDHHC11, PIGG,
CKMT1A, NAIP, EIF4EBP3, TGFBR3, GIT1, CTDP1, SLC9A1, TRAF2, ZNF28, FAABTP, AMZ1, NPIPB2, DCTN6, MED16, APTX, USP54, DMAC1, ENTPD4, ACVR2A, LEMD3, CDKAL1, ARFGEF2, ZBTB5, SLC8A2, KCNMB2,
EXOSC3, FBXW7, ALG8, RIMKLB, RAB26, ATP1A3, HHLA1, EML2, NYNRIN, MTERF4, ADAMTS8, RASGEF1A, CHD6, DGKB, FAN1, VIRMA, HIVEP1, DENR, ZNF579, C11orf98, WDR70, TMEM87B, MOB3A, RUSF1, COLQ,
NRDE2, POMGNT2, MPP3, DTNBP1, GALNT6, NLE1, UBQLN2, CDK9, ACSM6, KLF10, KMT5A, EHD1, C14orf132, SCRN3, COL10A1, ZNF12, ACOT2, ERV3-1, ZNF101, PET117, GOLGA1, TBC1D12, STIMATE, ELP3, FUT9,
FBH1, LAP3, IMMP2L, AIFM1, FRS2, AP1G1, PDK3, FBXL12, FIZ1, FHL1, NPRL3, RCOR2, ABRACL, MROH1, TTC3, FIP1L1, EVI5L, CCDC107, ENPP1, SPATA2, WDR37, GIN1, LHFPL3, ZFP30, CEP72,
ZNF76, TEX2, RPSA2, LRP10, PIK3AP1, ATCAY, ACAD9, C1orf198, SYT14, ICE1, BCAS2, SLC27A6, IGSF9B, GTF3C3, SULF1, PIGX, ZNF568

Gene set: DNTTIP2
deoxynucleotidyltransferase, terminal, interacting protein 2. This gene is thought to be involved in chromatin remodeling and gene transcription. The encoded nuclear protein binds to and enhances the transcriptional activity of the estrogen receptor alpha, and also interacts with terminal deoxynucleotidyltransferase. The expression profile of this gene is a potential biomarker for chronic obstructive pulmonary disease. [provided by RefSeq, Dec 2010] (NCBI Entrez Gene Database, 30836)
